Organism: Homo sapiens
Source: Harmonizome dataset Tahoe Therapeutics Tahoe 100M Perturbation Atlas
Set type: drug perturbation
Association: gene-drug perturbation associations by differential expression of gene following drug perturbation
Measurement: gene expression by RNA-seq

Increased expression (100):
MT2A FTH1 IGFBP3 AKAP12 BASP1 STC1 PYGL SYNE2 NDRG1 PITPNC1 ARHGAP26 HLA-B SERPINE2 GAPDH AGAP1 EPAS1 FLNB IL6 PHLDB2 INHBA MT1X NUMB HLA-A SAMD4A SMOC1
ANGPTL4 IGF2 WAC IGFBP4 RPS6 ERO1A BRD2 PRRC2C CYTH1 CYP24A1 GOLGA4 SHANK2 FOS TANC2 TBC1D8 MYO1E ATXN1 ZNRF1 CAMK1D TIMP2 MYADM LAMC2 GOLGB1 FMNL2 PRKCA
PPP1R15A LAMA5 EGFR DHRSX CUX1 PCBP2 FOSB RBM25 MSN NPAS2 KCNMA1 CCL5 SSH2 DOCK5 IRAK2 AXL SIPA1L3 PTPRJ EYA2 COXFA4L3 RABGEF1 SLMAP LOC102724023 ITCH PLAUR
LAMB3 NHSL1 EGR1 TMF1 PHF21A ZMYND8 RPS2 RAD51B GGNBP2 CD99 SLC22A23 TGFBI TGM2 LGALS3BP FLNA ZFHX3 HNRNPA1 CD44 ITGA2 SRSF4 HMGA2 JUN SOD2 SPOCK1 TAOK3

Decreased expression (100):
PM20D1, ROBO2, TXNRD1, GRAMD1B, TFPI2, PDE4D, ITGB1, FTL, TMSB10, SEMA3C, PABPC1, MKLN1, ERBIN, RPL19, HSP90AA1, HNRNPA2B1, WDR43, HSPA5, RPL23, CRIM1, SLC38A2, RAD21, RPS4Y1, PDLIM5, FGB,
RASAL2, SLC7A11, THSD4, EIF3H, ADGRG6, BICC1, TM4SF1, YWHAZ, DENND4A, HDAC9, ASPH, HSP90B1, KYNU, SEMA3A, LANCL1, TBL1XR1, CYRIB, RPL7, PTK2, NPM1, RHEB, NQO1, KCNQ5, DST, NEDD4L,
RTN4, BIRC3, AHR, AK1, MAP3K20, ECT2, LPP, YBX1, ANKRD28, YWHAE, ANXA2, RAB10, SRGAP1, USP3, BABAM2, USP34, GLIS3, OSMR, PTP4A1, MBNL1, OLA1, TMEM123, AGO2, TFPI, NEGR1,
CHN1, SLC38A1, KLF6, PTMA, ACACA, FGD6, IGF1R, DYNC1H1, CYP1B1, SPAG9, PRKDC, XRCC5, RERE, KHDC4, ACTG1, RPS19, SMAD2, MTHFD2L, DDAH1, HNRNPU, APP, LDHA, RPL8, NAV3, RPLP1

Gene list: Idarubicin (hydrochloride)_NCI-H2030
Idarubicin (hydrochloride) perturbation in NCI-H2030 cell line (Tahoe Therapeutics)
